Organism: Homo sapiens
Source: Enrichr library LINCS L1000 Chem Pert
Set type: genes differentially expressed after treatment with a drug or compound
Resource: https://clue.io/

Up-regulated or higher (98):
- KIF5C (kinesin family member 5C)
- R3HDM4 (R3H domain containing 4)
- HEMK1 (HemK methyltransferase 1, mitochondrial release factors N(5)-glutamine)
- GPR22 (G protein-coupled receptor 22)
- CREB3L1 (cAMP responsive element binding protein 3 like 1)
- SORBS3 (sorbin and SH3 domain containing 3)
- ALOX5AP (arachidonate 5-lipoxygenase activating protein)
- BAP1 (BRCA1 associated deubiquitinase 1)
- ITPR1 (inositol 1,4,5-trisphosphate receptor type 1)
- RAD50 (RAD50 double strand break repair protein)
- CROCC (ciliary rootlet coiled-coil, rootletin)
- DERA (deoxyribose-phosphate aldolase)
- FBXW4 (F-box and WD repeat domain containing 4)
- HNF4G (hepatocyte nuclear factor 4 gamma)
- SLC27A3 (solute carrier family 27 member 3)
- PLSCR2 (phospholipid scramblase 2)
- UBQLN2 (ubiquilin 2)
- CEP76 (centrosomal protein 76)
- CALM1 (calmodulin 1)
- ASRGL1 (asparaginase and isoaspartyl peptidase 1)
- GABRA3 (gamma-aminobutyric acid type A receptor subunit alpha3)
- BLVRB (biliverdin reductase B)
- CACNG4 (calcium voltage-gated channel auxiliary subunit gamma 4)
- SYK (spleen associated tyrosine kinase)
- BMP3 (bone morphogenetic protein 3)
- ZWINT (ZW10 interacting kinetochore protein)
- RAD51C (RAD51 paralog C)
- LST1 (leukocyte specific transcript 1)
- P4HTM (prolyl 4-hydroxylase, transmembrane)
- ETS1 (ETS proto-oncogene 1, transcription factor)
- MNAT1 (MNAT1 component of CDK activating kinase)
- HSD17B11 (hydroxysteroid 17-beta dehydrogenase 11)
- HAS1 (hyaluronan synthase 1)
- HMX1 (H6 family homeobox 1)
- HEBP1 (heme binding protein 1)
- DKK3 (dickkopf Wnt signaling pathway inhibitor 3)
- HSPG2 (heparan sulfate proteoglycan 2)
- SLC5A6 (solute carrier family 5 member 6)
- ATG9A (autophagy related 9A)
- ATP2C1 (ATPase secretory pathway Ca2+ transporting 1)
- NRF1 (nuclear respiratory factor 1)
- ZWILCH (zwilch kinetochore protein)
- PRKAG2 (protein kinase AMP-activated non-catalytic subunit gamma 2)
- HTR5A (5-hydroxytryptamine receptor 5A)
- C5 (complement C5)
- CDK17 (cyclin dependent kinase 17)
- BBX (BBX high mobility group box domain containing)
- RBKS (ribokinase)
- NOP14-AS1 (NOP14 antisense RNA 1)
- CA14 (carbonic anhydrase 14)
- KIF2C (kinesin family member 2C)
- ACTG1 (actin gamma 1)
- ARID5B (AT-rich interaction domain 5B)
- ZXDB (zinc finger X-linked duplicated B)
- DNAI2 (dynein axonemal intermediate chain 2)
- BCL10 (BCL10 immune signaling adaptor)
- ARPC2 (actin related protein 2/3 complex subunit 2)
- SLC29A1 (solute carrier family 29 member 1 (Augustine blood group))
- LOXL3 (lysyl oxidase like 3)
- APOE (apolipoprotein E)
- ASXL2 (ASXL transcriptional regulator 2)
- MLEC (malectin)
- P4HA2 (prolyl 4-hydroxylase subunit alpha 2)
- MARS1 (methionyl-tRNA synthetase 1)
- BBS4 (Bardet-Biedl syndrome 4)
- MPC2 (mitochondrial pyruvate carrier 2)
- AAGAB (alpha and gamma adaptin binding protein)
- LOC220594
- ZKSCAN5 (zinc finger with KRAB and SCAN domains 5)
- ASAP2 (ArfGAP with SH3 domain, ankyrin repeat and PH domain 2)
- REX1BD (required for excision 1-B domain containing)
- CAPN10 (calpain 10)
- ARID4A (AT-rich interaction domain 4A)
- CHST10 (carbohydrate sulfotransferase 10)
- LIMCH1 (LIM and calponin homology domains 1)
- CCL25 (C-C motif chemokine ligand 25)
- VARS1 (valyl-tRNA synthetase 1)
- GPR65 (G protein-coupled receptor 65)
- COL4A3 (collagen type IV alpha 3 chain)
- PLSCR4 (phospholipid scramblase 4)
- DCTD (dCMP deaminase)
- CARMIL1 (capping protein regulator and myosin 1 linker 1)
- CA3 (carbonic anhydrase 3)
- ANP32A (acidic nuclear phosphoprotein 32 family member A)
- CDC40 (cell division cycle 40)
- IL27RA (interleukin 27 receptor subunit alpha)
- HERC6 (HECT and RLD domain containing E3 ubiquitin protein ligase family member 6)
- ADRA2B (adrenoceptor alpha 2B)
- NPHP4 (nephrocystin 4)
- ZNF443 (zinc finger protein 443)
- ANKRA2 (ankyrin repeat family A member 2)
- APMAP (adipocyte plasma membrane associated protein)
- CACNG5 (calcium voltage-gated channel auxiliary subunit gamma 5)
- ZXDC (ZXD family zinc finger C)
- LAP3 (leucine aminopeptidase 3)
- COPS7A (COP9 signalosome subunit 7A)
- BAHCC1 (BAH domain and coiled-coil containing 1)
- ADCY2 (adenylate cyclase 2)

Down-regulated or lower (78):
ABHD2, ABHD6, ACAA1, ADAM23, ADAM3A, ADAMTS7, AICDA, AK2, AKAP7, ALOX5, ANAPC5, ANK1, ANO10, AP3S2, ARAP3, ATF5, ATP6V0E1, ATP9A, ATXN7L1, B3GALT1, BMAL1, BTN3A1, CA4, CALU, CALY,
CASP2, CCDC28A, CCL22, CD40, CD47, CD7, CDC16, CLN5, CLSTN1, COMT, CSGALNACT2, CTTN, CYP1A1, DDX27, DLGAP1, DNAJC4, EGFR, ELAVL1, FBXW4P1, FGA, FKBP14, FKBP4, FRMD8, GABBR2, GAP43,
GAR1, GFI1B, GMPR2, GNAT1, GNB1, GPM6A, H2AC8, HCG4B, HDAC6, HESX1, HTR3A, HUNK, IL1B, IPO9, JMJD7, KRT31, LPAR2, PLCB3, PPAT, PRR16, SGF29, SNHG20, STAT5B, TCF20, TMEM259,
TRIB1, UBE2L6, ZNF862

Gene set: CPC006 HCC15 6H-BRD-K17140735-11.1
